Set: Comprehensive Library Fate Engineering GSE159778 4
Species: Homo sapiens
Database: Enrichr library RNAseq Automatic GEO Signatures Human
Study: GSE159778
Set type: genes differentially expressed between conditions of a GEO RNA-seq study

Up-regulated or higher (250):
DLL4, P2RX3, NXPH4, SCAMP5, CCDC184, KCNA2, TPPP3, FAM229A, DUOX1, RUFY3, NTRK1, ZBTB7C, CDK5R2, GDPD5, LPAR2, BARHL1, INKA2, ZNF763, ZDHHC11B, CAMK2B, NLRP1, ARHGAP9, SHOX2, MAP6, CNR1,
ZNF441, GNAT3, IGKC, ME3, RAB26, HGFAC, VCAM1, PLCH2, CCER2, CHRNA7, ZFTA, CMIP, SLC44A3, OLIG3, POU4F2, ALOX5, EVL, INSM1, GALR1, ACKR1, CABP7, SYT11, NSG2, CELF3, SYBU,
PRDM13, BCL7A, RGS11, IRF2BP2, B4GALNT2, FRMD3, KLHL13, ELAVL4, DLK1, PRDM8, PRPH, DRGX, CABLES2, ATP2B3, PCDH17, NHLH2, DLL3, AP3B2, UTS2R, MLLT11, OTOF, CDH12, INSM2, A3GALT2, KIF19,
MAB21L2, PBX4, STXBP1, ZNF433, FBLL1, MEX3B, TMEM151A, RUNDC3A, SEPTIN4, RBM24, SMPD3, NKX6-1, CACNA1B, NCAM1, TMEM169, KIF5C, ZNF704, RPS6KA2, EBF2, CNGA3, HK3, SYN2, ISL2, RAB3A, DBX1,
ST18, STARD9, FMN2, DISP2, ATAT1, PCARE, SKOR1, GPR173, RGS12, TSHR, KCNC3, HOXA2, GABBR2, HOXB2, GPRIN3, POU3F2, GREB1L, CNTFR, KSR1, TCP10L, ROR2, LONRF2, ZNF558, PHACTR3, PLXNA4,
DACH1, SLC18A3, ASIC1, CHGB, EVX1, PCDHB16, DUSP4, IQSEC1, PCDHB15, TLX2, HES5, SSTR2, CNGB1, NYAP1, NRIP2, EYS, SMAD9, NHLH1, DRD2, AKAP6, TIGD2, SETBP1, BASP1, SYPL2, NCALD,
ARSF, KLHL35, RP11-313J2.1, REEP2, CHCHD2, TSPYL5, MANEAL, KLHDC8A, NKX6-2, IGDCC4, NPTXR, TTC9B, ASXL3, STMN4, EPHA5, JOSD2, RPRM, ARHGAP6, NEUROD4, MAPT, SPOCK2, TMEM132E, CYSLTR2, RUFY2, PROX1,
CAMK2N1, NOL4, RASD1, ZBTB18, HES6, RBP1, UNCX, ADCYAP1, SYT5, DAAM1, RAP1GAP2, PHOX2B, RTN1, APBA2, CDC42EP4, KATNAL1, SCGN, THSD7A, ADAM11, TRPV1, SVOP, SNAP91, EBF1, HES2, EMC10,
LRRC37A4P, KCNK3, SOWAHC, DUSP26, EEPD1, OTUD7A, SRL, BHLHE22, ENOX2, PIK3R3, TMOD2, SAMD11, SCRT1, PGM5P4, A4GALT, EBF3, MSC, CPE, TENM2, TRDC, APC2, SLCO5A1, SLIT1, DPYSL4, AMIGO1,
ARPP21, SPNS2, KMT2C, LDB3, DENND2A, LRRC55, ISL1, BSN, PAK3, SYT17, BOC, CATSPERG, THSD7B, CBLB, PDZRN4, STMN2, CYBB, REEP1, ATOH1, HOXA3, ABCC12, KALRN, ADAMTS5, ZNF664, DCC

Down-regulated or lower (250):
QPCTL, ELOVL7, WIPF3, TMEM63A, CADPS2, SPATS2L, MERTK, HLA-DPB1, EPHX1, TRIP10, CDH1, EARS2, EPCAM, SLC15A4, PDIA3, GALM, XBP1, RPLP1, ABLIM1, GRPEL1, CMTM8, CARMIL1, MYO10, SGK1, SEL1L3,
HMGA2, OCLN, SEM1, PGGHG, PTPRZ1, MDH1, SIPA1L1, TYSND1, DIAPH3, IQGAP1, TXNDC5, BSPRY, BMS1, KCNK1, ADGRV1, P3H2, NOB1, KRT18, YAP1, SNU13, HSP90B1, PTBP1, CRB3, STEAP1, CREG1,
HS3ST4, FOXA3, NIPAL1, NME4, TNFRSF21, MAT1A, RPL36AL, SERPINH1, ALDH1B1, AEN, PRSS8, LXN, F11R, WWC2, ALDH18A1, CTSC, DNPEP, TAFA5, LOC102724594, BCL2L12, RFLNB, PTN, ADD3, PYCR2, RPS18,
SHFL, AIF1L, CLDN6, TRIM5, TK1, RP3-461F17.3, ICA1, VDAC1, SPRED1, PPL, RARG, TRIP6, PWP2, RPL41, SLC1A3, POGLUT3, VCL, SLC39A14, CD83, BCAT1, MAPKAPK3, NOTCH3, PHB1, SPRY4, TCF7L1,
ESRP2, FRAS1, ERLIN1, PDIA6, ARL1, PLTP, DMKN, PLPP2, INCENP, SOX13, CRTAP, SMAD7, BDH2, ADAMTS12, CLDN7, SLC41A1, UBE2E1, NHSL3, HES1, TRAM1, TOMM5, EIF2AK4, UQCRFS1, APEH, APOBEC3B,
SLC27A3, NACC1, RNF26, INAVA, STOML2, HAPLN3, GJA1, TPST2, GPAT3, F2RL1, RAVER2, PSPHP1, PDE3A, RAB34, LARGE2, IFITM2, PARP14, ST14, FHOD1, IFITM3, YBX3, SLC1A5, SMCO4, KCNJ11, TRIM25,
FUCA2, DNAAF5, TMA7, SPECC1, ACY1, PERP, PRR15, ARHGEF16, FAM3C, CNN2, SLC15A3, MFAP2, EEF1B2, PRMT1, CBS, SPART, BDNF, MFGE8, TOM1L1, DNAJC10, HTRA1, CAD, SH3D19, CLDN1, NKX3-1,
TCF7L2, SLC19A3, NME2, PCDH20, GPX8, CTSV, LEFTY2, RASGEF1A, TRIM56, SLC39A1, PHLPP1, SNRPB, AJUBA, REST, TMEM39A, FOXB1, SLC44A1, NPM3, RPL19, LARGE1, TEAD4, GPR3, MTHFD1L, DPP10, PRORP,
RIC1, SMS, PTPN14, LYN, DDX54, NMRK2, CHMP2B, EIF5A, SAE1, TUBA1B, ITGA6, ZNG1A, OSBPL10, FAM111A, IGFBP4, TMEM243, APRT, KDR, AR, BAIAP2L1, MARS2, QKI, TGIF1, SLC17A9, DSEL,
RIPK2, ZFP36L1, CYB5R2, CYP4F35P, TMEM92, GGA2, HDAC1, TNIK, OSTC, ETV4, SLC43A1, AK2, MYO19, REXO2, IFNLR1, EPHB4, MBOAT1, ANAPC1, UNC93B1, ITPR2, SMIM3, ARHGEF10, RPL23A, NUP210, LGALSL
